# STEAP3

Organism: Homo sapiens
Source: CM4AI KOLF21J CRISPRi Gene Perturbation Atlas, Harmonizome

Up-regulated genes (209):
ACKR2, ACKR5, ADAM21, ADGRE3, ALOXE3, ANKRD26, ANKRD53, APOA5, ARGFX, ARHGAP36, ARHGEF38, ASB10, BTG2, BTG4, BTNL8, C17orf113, C1QTNF7, C2CD4A, C9orf57, CAMK2A, CAMK2B, CAPN14, CATIP, CAVIN1, CCDC81,
CCL15, CCNI2, CEACAM20, CEACAM8, CEP295NL, CFAP299, CHCT1, CIBAR2, CIMIP2B, CIROZ, CLDN14, CLEC6A, CNTF, COXFA4L3, CPSF3, CSK, CST1, CST7, CYP27B1, CYP4F12, DAO, DDX53, DIRAS2, DIRAS3, DLL4,
DMRTC1B, DTX3L, DUOXA1, EFHC2, ELOVL3, ENPP6, EPSTI1, ERAP2, ERVV-2, EXOC1L, FAM209B, FAM240C, FHL5, FMN1, FMR1NB, GABRD, GABRR1, GBP4, GFAP, GFI1, GP1BB, GPD1, GPR35, GPR55, GRXCR1,
H2AC17, HAMP, HBZ, HEPHL1, HMOX2, HMX3, HPR, HRCT1, HSP90AB1, IL12B, ITGA8, ITGAD, KCNC2, KCNK4, KCNN4, KRT13, LGALS4, LRRC10B, LRRC43, LRRC47, LY6K, LZTS3, MECR, MFAP4, MORC1,
MPHOSPH9, MPP4, MT4, MTMR11, MUSK, MYH13, MYO1G, MYOM3, MYOZ2, NAA10, NANOS2, NEIL1, NIPAL4, NKRF, NPM1, NRGN, NRN1, NTN5, NTSR2, OLAH, OLIG2, OR52E8, OR5A2, OTUD6A, PAK3,
PARP2, PAX8, PCDHGC3, PHACTR3, PKD1L1, PLB1, PLPP4, PNLIP, POTEE, POU5F1B, PPFIA1, PRAP1, PRKAA2, PSG8, PTGER4, PTPRD, PVALB, R3HDML, RALGAPA1, RASL11A, RBMXL2, RGS13, RGS4, RHOXF2, RPS6KA3,
RTRAF, SBK3, SDR9C7, SELPLG, SEPTIN1, SERPINA6, SH3TC2, SLC35F4, SLC39A1, SLC6A13, SMIM31, SMPD1, SMYD4, SORCS1, SOWAHA, SPATA25, SPINK13, SPINT3, SRPK3, SSRP1, STRC, TAL2, TAS2R50, TCIM, TENT5D,
THG1L, TMC2, TMEM132A, TMEM176B, TMEM187, TMEM196, TNFRSF12A, TP53AIP1, TRAK2, TREM2, TRIM74, TRPM2, TSPAN1, TTLL8, TWIST1, UBA7, UBQLNL, UFSP2, UGT1A8, UGT2B17, UMOD, UTS2B, UTS2R, VASH1, VEGFD,
WDFY4, WDR44, WDR62, WEE2, ZAR1L, ZMAT4, ZMYND15, ZNF699, ZNF829
